Mid-Secretory Endometrium Paired-Sample Cohort GSE106602 1
Homo sapiens, Enrichr library RNAseq Automatic GEO Signatures Human

Study: GSE106602
Set type: genes differentially expressed between conditions of a GEO RNA-seq study

Up-regulated or higher (250):
MTERF1, FAS, ARHGEF38, KGD4, USP16, EIF2S2, DPM1, FOXP1, DDX59, CDC42, CELA3A, MRPL33, ZNF8, RAB9A, TRPC4, RLIMP1, FBXL20, GAST, RP11-113D6.10, MBD2, NOL9, LURAP1L, MT1M, PROS1, CH507-9B2.9,
ACER3, NPM1P25, RASL10A, UTP6, C4BPA, DDTL, KLRD1, KLRC1, GGT3P, CTD-2583A14.11, DBI, ZNF555, HOPX, IRX5, ANXA13, OR51E1, ELOVL3, GNLY, NOAZFP, SBDS, KCND3, ANGPTL1, GCKR, BCO1, KIR2DL4,
MCU, DIPK1A, DNAJC25, DPYSL2, EDNRB, CRLF3, POLR3G, SPRED3, TOR1AIP2, PLN, MGST3, LACTB2, ACTA2, FOXB1, CRP, FGA, CATSPERZ, MT1H, C2CD4A, XCL2, EIF5B, CATSPERB, FGB, KLRF2, ENPEP,
C10orf88, SNX25, GABRA2, ADAMTS15, SLCO4A1, RAB21, FBXO32, UBE2V1, AOC3, FRMD3, NKG7, COP1, COMP, C1orf116, DRAXIN, C14orf119, NOP58, GZMB, BTRC, ZNF329, DDX52, INPP1, CNIH4, HAMP, HTR2A,
RABGGTB, LMOD1, BTG2, EIF4E3, FASLG, APOD, COX7A2, NDUFA9, MANSC4, RAB5A, SESTD1, EIF3J, NDUFV2, CDC26, TLCD2, ADCY1, XCL1, CAPZA1, STRN3, PLA2G2A, SLC35F6, PRRG1, ELOC, TMEM252, IFNAR2,
PIP5K1A, FAM3C, PPP2R5E, RP13-104F24.1, C4A, NDUFB4, MTCYBP18, MAK16, ZNF44, HIGD1A, SORCS1, GABPB2, RORA, TRPM8, OR51E2, PTPRR, DDX6, MTRNR2L4, SNTB2, UTP3, RGS16, SNX10, INTS12, ZBTB43, AP000769.1,
RP11-697N18.3, IRX3, GZMA, SYNPO2, IL15, GUCA1B, TMSB4XP6, ANXA2P2, PRTG, ZNF26, SAP30BP, ACTR10, ZNF700, ZBTB10, NAPG, GTSF1, SLC8A1, STAP1, ZNF587B, NAA20, MAPK6, GUCY1B1, RTN3, MAP3K5, TCN1,
SORBS1, EPAS1, PSMD12, ANKRD33B, DDX27, RNF19A, FHL5, ARIH1, SLK, TRAK2, MALL, INPP4B, DENND6A, PALMD, STARD5, PARD6B, SLC20A1, ABHD17C, SLC35F1, CDV3, SYTL5, COL17A1, TP53INP2, SLC1A1, KIR3DX1,
RP11-437B10.1, MYH11, KCNK17, ST20, ITGAD, TRDC, ELL2, CSPG4P12, DPH3, IL2RB, AP4S1, LMCD1, EOGT, PLAAT4, DNTTIP2, CCN1, CTNNAL1, C1QTNF3, HNRNPH3, REXO2, RP11-9J18.1, UBE2E1, TXNDC15, SFT2D2, STRADB,
ZNF433, LMO2, MYOCD, PHB1P19, MTND5P11, CTSW, HAL, CASP10, AATF, ARB2BP, INSR, EAPP, PHAF1, ACAN, TAF13, GJA5, LPP, UGCG, PCK1, ZNF7, TTC39C, FGF7, KLHL42, AC156455.2, RP11-98L5.4

Down-regulated or lower (250):
IQSEC1, MSX1, SDCCAG8, ZNF236, DACT2, KIAA2013, BEX4, FBXO21, CNTFR, CACNA1I, QPRT, GATA5, MXD4, LRRC14, ALKBH7, VSIG10L, CHLSN, CCDC24, CMTM1, SRCIN1, CTC-260E6.2, CEP250, IQCE, TMEM8B, TMEM14A,
PRR15, STAP2, SLC52A3, LRRC45, BEND5, EMC10, ABCA2, EXOC3, CUEDC1, GDE1, OGFOD2, ENTREP1, NRGN, CLUL1, VPS39, ARHGAP35, PASK, IFT27, SORCS2, RP11-53M11.5, FBXL8, REC8, KCP, LRP5, ANKRD11,
GNAZ, C22orf39, ANKFN1, ARHGEF11, DPY19L2P3, PRKCZ, ARMH1, TCP11, TSNARE1, IGHVII-30-43, SOX15, ARHGEF40, XYLT2, PDE6B, GARIN5A, ZNF837, CLIC3, MVK, PTGER1, REPIN1, OPRL1, ACTRT3, SDHAF3, CHADL, FGFR4,
FZD2, TUBGCP2, CPLANE2, LMTK3, ROGDI, LLGL1, BAIAP2, TBC1D14, C7orf25, INTS1, ATF5, PIK3R2, RP13-726E6.2, DPY19L2P5, NEU4, NISCH, MZT2A, SRP9P1, ECEL1P2, MADD, MRPL57, PHLDA3, ARHGAP39, PRXL2B, SLC25A26,
ZMYM3, THRA, MMEL1, SH2B1, DRC11, CFAP119, LYPD6, TMEM121, NCOR2, SNRPN, ZNF853, GATA2, KLHDC9, ZFP41, AC241585.1, NPTXR, RP11-613E4.5, PF4, TUBGCP3, WFIKKN2, ARHGAP26, CBX2, FUOM, RASSF2, SDHAP3,
VMA22, ARAP1, SLC16A5, KCNJ5-AS1, CREBBP, TDRD5, H3C10, PPBP, GTPBP3, BET1L, MORN1, OBSCN, CBFA2T3, MMP11, SLC17A7, ITM2C, PABPC4L, MED24, ANO1, KCNQ1, FAM90A1, SGCD, LDOC1, ANAPC2, SIAH3,
PROM2, FZD1, TNNT1, PLEKHG4B, CELSR1, MDK, ZDHHC1, DNALI1, IFT140, MYH10, PLPPR3, NABP2, TMEM238, DGCR2, TMEM54, XTBD1, MED12, SLC33A2, DLGAP3, TMEFF1, SEMA3B, CHD3, RGS12, PMEL, ZNF219,
ADGRB2, PDGFC, NPDC1, LDB1, TMEM9, NCK2, TRIM34, RBM14-RBM4, STARD3, DHCR7, RP11-864I4.1, ZNF282, STARD10, PCSK9, UBB, RTN4R, CUL7, CDH23, GJB3, CCDC102A, AGBL5, CCNO, PHKA1, PTDSS1, GHDC,
DUSP8P5, ELFN2, ZBED10P, FKBP9, CPAMD8, LOXL4, DNM1P47, NXNL2, COL7A1, SOX17, MAN1B1, ZNF467, KDM6B, RNF208, RBBP8NL, GREB1, GLTPD2, NDUFAF3, TIFA, EDN2, FAM90A20, LRRC61, B3GNT9, TRIM45, IQSEC2,
TCF3, RAB6B, DIS3L2, RP11-603B24.2, NEDD9, RP11-229P13.27, RAI1, ZNF672, POLE4, SHISAL2A, TCEA3, SFRP4, SAV1, TRIM68, ABHD8, AC006011.4, MAP4K2, MDGA2, PGRMC1, XRCC1, TRIM22, AC002398.9, CYB5D2, WFDC2, AC245100.1
